Gene list: Docetaxel_NCI-H2030
Species: Homo sapiens
Database: Harmonizome dataset Tahoe Therapeutics Tahoe 100M Perturbation Atlas
Description: Docetaxel perturbation in NCI-H2030 cell line (Tahoe Therapeutics)
Set type: drug perturbation
Association: gene-drug perturbation associations by differential expression of gene following drug perturbation
Measurement: gene expression by RNA-seq

Increased expression (100):
PDE4D, MT2A, PM20D1, CYP24A1, HNRNPA2B1, TM4SF1, WWOX, TPT1, SMOC1, TUBB, HNRNPH1, GBE1, RACK1, KYNU, HIVEP2, TUBB4B, MKI67, VPS13B, CENPF, RPS3, SOD2, HSPA8, BASP1, NIPBL, ATXN1,
RAD51B, PITPNC1, RPL37A, CTSL, ASPH, DYNC1H1, DDX5, PDE10A, SIPA1L1, RPL23, NFAT5, PRELID2, RPS8, GOLGB1, ZC3HAV1, RPL35A, RPLP1, TPI1, RPS12, AURKA, PHLDB2, RB1CC1, AGAP1, CENPE, IGFBP3,
ATP5F1E, TIMP1, ITGA2, DCBLD2, B2M, RPL11, TUBA1B, INTS6, CALM2, FHIT, BAZ2B, CALM1, RPL12, TOP2A, RNF213, CEMIP, AREG, RPL31, ABTB2, EXOC4, TBCA, ZNF638, MBD5, SKP1, ATP11A,
RPS21, TBC1D22A, KANSL1L, ANKRD12, RRM2, RPL37, NR4A2, SMC4, RPL9, FLNA, ZSWIM6, MAML3, SGO2, PRKCE, GABARAPL2, MGAT5, OSMR, ZNRF1, CCL5, EEF2, GLIS3, STC1, PABPN1, ATM, RPL26

Decreased expression (100):
- GAPDH (glyceraldehyde-3-phosphate dehydrogenase)
- ERO1A (endoplasmic reticulum oxidoreductase 1 alpha)
- HSPA5 (heat shock protein family A (Hsp70) member 5)
- HSP90AA1 (heat shock protein 90 alpha family class A member 1)
- PABPC1 (poly(A) binding protein cytoplasmic 1)
- ACTG1 (actin gamma 1)
- HSP90B1 (heat shock protein 90 beta family member 1)
- GPRC5A (G protein-coupled receptor class C group 5 member A)
- ERBIN (erbb2 interacting protein)
- SLC2A3 (solute carrier family 2 member 3)
- PDIA3 (protein disulfide isomerase family A member 3)
- VIM (vimentin)
- P4HB (prolyl 4-hydroxylase subunit beta)
- AP2B1 (adaptor related protein complex 2 subunit beta 1)
- POTEF (POTE ankyrin domain family member F)
- PDIA6 (protein disulfide isomerase family A member 6)
- TMSB10 (thymosin beta 10)
- S100A6 (S100 calcium binding protein A6)
- TPD52 (tumor protein D52)
- MAP1LC3B (microtubule associated protein 1 light chain 3 beta)
- PAWR (pro-apoptotic WT1 regulator)
- IGF2 (insulin like growth factor 2)
- CITED2 (Cbp/p300 interacting transactivator with ED-rich tail 2)
- FTL (ferritin light chain)
- PARD3 (par-3 family cell polarity regulator)
- SRGAP1 (SLIT-ROBO Rho GTPase activating protein 1)
- WDR43 (WD repeat domain 43)
- USP3 (ubiquitin specific peptidase 3)
- COPA (coat protein complex I subunit alpha)
- PPP3CA (protein phosphatase 3 catalytic subunit alpha)
- RTN4 (reticulon 4)
- FGB (fibrinogen beta chain)
- ATP5F1B (ATP synthase F1 subunit beta)
- TFG (trafficking from ER to golgi regulator)
- RBM39 (RNA binding motif protein 39)
- PLS3 (plastin 3)
- PPP2R2A (protein phosphatase 2 regulatory subunit Balpha)
- FTH1 (ferritin heavy chain 1)
- MYOF (myoferlin)
- CRIM1 (cysteine rich transmembrane BMP regulator 1)
- ANXA2 (annexin A2)
- PFN1 (profilin 1)
- SMURF2 (SMAD specific E3 ubiquitin protein ligase 2)
- HSP90AB1 (heat shock protein 90 alpha family class B member 1)
- PKM (pyruvate kinase M1/2)
- RAB1A (RAB1A, member RAS oncogene family)
- TBL1XR1 (TBL1X/Y related 1)
- UGCG (UDP-glucose ceramide glucosyltransferase)
- MLLT10 (MLLT10 histone lysine methyltransferase DOT1L cofactor)
- ZNF207 (zinc finger protein 207)
- FMNL2 (formin like 2)
- VEZT (vezatin, adherens junctions transmembrane protein)
- PTK2 (protein tyrosine kinase 2)
- ADAM9 (ADAM metallopeptidase domain 9)
- ADAM17 (ADAM metallopeptidase domain 17)
- SETD5 (SET domain containing 5)
- CYRIB (CYFIP related Rac1 interactor B)
- MKLN1 (muskelin 1)
- MATR3 (matrin 3)
- HMGA1 (high mobility group AT-hook 1)
- APP (amyloid beta precursor protein)
- DHX15 (DEAH-box helicase 15)
- TAGLN2 (transgelin 2)
- ZNF292 (zinc finger protein 292)
- AK1 (adenylate kinase 1)
- PTP4A1 (protein tyrosine phosphatase 4A1)
- CHN1 (chimerin 1)
- MORF4L1 (mortality factor 4 like 1)
- DENND4A (DENN domain containing 4A)
- PRR16 (proline rich 16)
- TMEM123 (transmembrane protein 123)
- RNF145 (ring finger protein 145)
- MTMR3 (myotubularin related protein 3)
- S100A10 (S100 calcium binding protein A10)
- RERE (arginine-glutamic acid dipeptide repeats)
- HDAC9 (histone deacetylase 9)
- RBM25 (RNA binding motif protein 25)
- EEF1G (eukaryotic translation elongation factor 1 gamma)
- PSMD14 (proteasome 26S subunit, non-ATPase 14)
- TMEM87A (transmembrane protein 87A)
- MBNL1 (muscleblind like splicing regulator 1)
- FNBP1L (formin binding protein 1 like)
- RPS6 (ribosomal protein S6)
- ELL2 (elongation factor for RNA polymerase II 2)
- PCBP2 (poly(rC) binding protein 2)
- UBC (ubiquitin C)
- RHOA (ras homolog family member A)
- ACTR3 (actin related protein 3)
- LRPPRC (leucine rich pentatricopeptide repeat containing)
- BMPR1B (bone morphogenetic protein receptor type 1B)
- ECT2 (epithelial cell transforming 2)
- PUM2 (pumilio RNA binding family member 2)
- PHF20 (PHD finger protein 20)
- RBPJ (recombination signal binding protein for immunoglobulin kappa J region)
- ARHGAP29 (Rho GTPase activating protein 29)
- UBASH3B (ubiquitin associated and SH3 domain containing B)
- RICTOR (RPTOR independent companion of MTOR complex 2)
- KCNQ5 (potassium voltage-gated channel subfamily Q member 5)
- NOP58 (NOP58 ribonucleoprotein)
- RASAL2 (RAS protein activator like 2)
